BLCAP
Homo sapiens, Harmonizome dataset CM4AI KOLF21J CRISPRi Gene Perturbation Atlas

bladder cancer associated protein. This gene encodes a tumor suppressor protein that reduces cell growth by stimulating apoptosis. The first intron of this gene contains the neuronatin gene, which is imprinted and only expressed from the paternal allele. This gene is imprinted in brain where it is differentially expressed from different promoters. Transcription from the upstream promoter occurs preferentially on the maternal allele, and transcripts are preferentially expressed from the downstream promoter on the paternal allele. Alternative promoters and alternative splicing result in multiple transcript variants that encode the same protein.[provided by RefSeq, Nov 2009] (NCBI Entrez Gene Database, 10904)

Set type: gene perturbation
Association: gene-gene perturbation associations by differential expression of gene A following perturbation of gene B
Measurement: gene expression by RNA-seq

Increased expression (220):
FAM153A, TM4SF20, PEAR1, SKOR2, PERM1, DAPP1, PAX6, GFI1, SFTPB, SOX14, CTRL, COL19A1, TPBGL, SIX3, LAPTM5, ZACN, CHRNG, FAM180A, MS4A4A, C3orf22, ZNF556, TNS4, ERAP2, PRSS21, CYP4B1,
RHOJ, PITX2, OR52I2, MMP12, TAS2R43, GRIFIN, GAD1, S100A3, ADH7, BMP5, RPEL1, HMX1, THEMIS, GPAT2, DSCAM, PPP1R3A, ERAS, C3orf85, LTB4R2, RD3, LMNTD1, TMPRSS4, TRIM31, GC, XKR3,
GATA2, UNC93A, ZNF726, PRR20G, H3C3, CLEC20A, ARMH2, SEPTIN12, H1-8, H2BC3, GIPC3, GATA5, DLK1, LRRC71, DMBX1, NR1I3, OR8D1, C3orf80, AGT, TNFRSF19, PRB4, ACTL10, MIA, APOBEC1, PABPC1L2A,
PABPC1L2B, TIMD4, BLNK, TACR2, CDSN, PIWIL1, BARHL1, IL36G, TMEM156, SPATA3, ZNF132, ASTL, CFAP47, FNDC8, UTS2B, CLEC4D, PCDHGB5, HP, BLID, SLC4A1, CLEC9A, SMIM22, SYNGR4, PLA2G4D, CEACAM16,
KRTAP19-3, MRLN, CAMK2A, NOX3, TAF7L, CXCR2, RETNLB, UBQLNL, PAGE4, EFCAB3, POF1B, EXTL1, ODF1, VWA3A, ISLR, IL19, CNTF, HSPB9, PENK, TFAP2A, AGR2, KCNA5, ACSM4, CARD9, DRC7,
TTC22, CYP2J2, MAGEA9B, CHRM4, CHRM1, OR56B4, CD8B, CXorf58, NUTM2B, IGLL1, KRTAP10-1, SNTN, OR52N2, SYTL4, LY6G6C, GALNT15, FCER1G, CYP2F1, FIBIN, MMAA, FOXL2NB, PRH1, LINS1, CLCN1, KCNJ4,
SPEF2, TAF3, HOOK2, SURF6, COMMD8, TTC23L, PDCD5, EID2B, BCL2, RPL35, SND1, PYROXD2, TIMM17B, ZNF738, BRIX1, PPP1R1A, MMACHC, FAN1, MSL3, GPR149, LOC124906010, STK26, TAF4, CNFN, ITGAE,
NET1, RNF39, KCNK2, SLC5A8, RNF17, BIK, ADAMTS20, RAE1, SLC16A3, OR6B1, TBC1D3L, LACC1, CRABP1, RASSF4, EMC8, THOC5, ANXA6, RBM12, RUSC2, MOCOS, SENP8, CSE1L, TCF20, H4C5, RAB40A,
CATSPER2, HCLS1, RBM46, UBE2B, VAT1, CKAP4, SYNGR3, ELOA, CYTL1, SNRPF, COCH, TFAP4, MPPED1, CPNE5, CLSTN2, CAPN10, SERPINF2, NOTCH1, WDR91, MPPE1

Decreased expression (113):
- SDS (serine dehydratase)
- GREB1L (GREB1 like retinoic acid receptor coactivator)
- VSTM2L (V-set and transmembrane domain containing 2 like)
- SLC22A8 (solute carrier family 22 member 8)
- FAM161B (FAM161 centrosomal protein B)
- HES4 (hes family bHLH transcription factor 4)
- HEATR9 (HEAT repeat containing 9)
- USP50 (ubiquitin specific peptidase 50)
- ADGRG1 (adhesion G protein-coupled receptor G1)
- PXT1 (peroxisomal testis enriched protein 1)
- PRSS36 (serine protease 36)
- SP100 (SP100 nuclear body protein)
- FCN3 (ficolin 3)
- GP1BB (glycoprotein Ib platelet subunit beta)
- RSAD2 (radical S-adenosyl methionine domain containing 2)
- ARMC12 (armadillo repeat containing 12)
- PON1 (paraoxonase 1)
- ANXA9 (annexin A9)
- NLRP10 (NLR family pyrin domain containing 10)
- ITGAL (integrin subunit alpha L)
- UCN (urocortin)
- SLC6A1 (solute carrier family 6 member 1)
- SLC39A4 (solute carrier family 39 member 4)
- SPINK6 (serine peptidase inhibitor Kazal type 6)
- GRM2 (glutamate metabotropic receptor 2)
- AMBP (alpha-1-microglobulin/bikunin precursor)
- LCNL1 (lipocalin like 1)
- C4orf50 (chromosome 4 open reading frame 50)
- HUS1B (HUS1 checkpoint clamp component B)
- GDPD3 (glycerophosphodiester phosphodiesterase domain containing 3)
- LY6L (lymphocyte antigen 6 family member L)
- MCHR1 (melanin concentrating hormone receptor 1)
- CHIT1 (chitinase 1)
- FRG2C (FSHD region gene 2 family member C)
- ST6GALNAC2 (ST6 N-acetylgalactosaminide alpha-2,6-sialyltransferase 2)
- TREH (trehalase)
- PLET1 (placenta expressed transcript 1)
- PKHD1L1 (PKHD1 like 1)
- C10orf105 (chromosome 10 open reading frame 105)
- PDE1A (phosphodiesterase 1A)
- CALCRL (calcitonin receptor like receptor)
- WSCD2 (WSC domain sialate O sulfotransferase 2)
- RAPH1 (Ras association (RalGDS/AF-6) and pleckstrin homology domains 1)
- PIP5K1A (phosphatidylinositol-4-phosphate 5-kinase type 1 alpha)
- ADAM32 (ADAM metallopeptidase domain 32)
- SCART1 (scavenger receptor family member expressed on T cells 1)
- PADI2 (peptidyl arginine deiminase 2)
- PROCR (protein C receptor)
- TRIM34 (tripartite motif containing 34)
- SHKBP1 (SH3KBP1 binding protein 1)
- CRACD (capping protein inhibiting regulator of actin dynamics)
- SH3RF1 (SH3 domain containing ring finger 1)
- KBTBD2 (kelch repeat and BTB domain containing 2)
- AZI2 (5-azacytidine induced 2)
- STEAP3 (STEAP3 metalloreductase)
- ANKRD13A (ankyrin repeat domain 13A)
- TBC1D19 (TBC1 domain family member 19)
- DYNLL2 (dynein light chain LC8-type 2)
- PDXK (pyridoxal kinase)
- CNR1 (cannabinoid receptor 1)
- FLACC1 (flagellum associated containing coiled-coil domains 1)
- LCAT (lecithin-cholesterol acyltransferase)
- NPIPA2 (nuclear pore complex interacting protein family member A2)
- TMED2 (transmembrane p24 trafficking protein 2)
- RNF145 (ring finger protein 145)
- RHBDL3 (rhomboid like 3)
- BLCAP (BLCAP apoptosis inducing factor)
- SEC11C (SEC11 homolog C, signal peptidase complex subunit)
- ZNF576 (zinc finger protein 576)
- SURF1 (SURF1 cytochrome c oxidase assembly factor)
- PABPC4L (poly(A) binding protein cytoplasmic 4 like)
- MEOX2 (mesenchyme homeobox 2)
- PSMF1 (proteasome inhibitor subunit 1)
- SPEN (spen family transcriptional repressor)
- PTPRB (protein tyrosine phosphatase receptor type B)
- CFAP221 (cilia and flagella associated protein 221)
- LRRC3 (leucine rich repeat containing 3)
- MMP19 (matrix metallopeptidase 19)
- TSR3 (TSR3 ribosome maturation factor)
- CDCA2 (cell division cycle associated 2)
- FAHD1 (FAH domain containing oxaloacetate decarboxylase 1)
- HECTD1 (HECT domain E3 ubiquitin protein ligase 1)
- CORIN (corin, serine peptidase)
- LOC124904942 (uncharacterized LOC124904942)
- HACL1 (2-hydroxyacyl-CoA lyase 1)
- SDHAF2 (succinate dehydrogenase complex assembly factor 2)
- APP (amyloid beta precursor protein)
- ATF4 (activating transcription factor 4)
- SEPHS1 (selenophosphate synthetase 1)
- EMB (embigin)
- ATG4A (autophagy related 4A cysteine peptidase)
- SCN7A (sodium voltage-gated channel alpha subunit 7)
- MAP3K1 (mitogen-activated protein kinase kinase kinase 1)
- SNAP25 (synaptosome associated protein 25)
- SKIL (SKI like proto-oncogene)
- ZNF365 (zinc finger protein 365)
- ARL9 (ARF like GTPase 9)
- SLC25A13 (solute carrier family 25 member 13)
- CASS4 (Cas scaffold protein family member 4)
- CPHXL2 (cytoplasmic polyadenylated homeobox like 2)
- DENND2C (DENN domain containing 2C)
- GATAD2B (GATA zinc finger domain containing 2B)
- TRIM9 (tripartite motif containing 9)
- RASSF5 (Ras association domain family member 5)
- IFT25 (intraflagellar transport 25)
- ABT1 (activator of basal transcription 1)
- CATSPERB (catsper channel auxiliary subunit beta)
- SLC12A9 (solute carrier family 12 member 9)
- LGMN (legumain)
- METTL24 (methyltransferase like 24)
- ZNF584 (zinc finger protein 584)
- MLLT10 (MLLT10 histone lysine methyltransferase DOT1L cofactor)
- TUT4 (terminal uridylyl transferase 4)
